BRD-K32485462_-666_PC3_24.0_h_10.0_um
Homo sapiens, Harmonizome dataset LINCS L1000 CMAP Signatures of Differentially Expressed Genes for Small Molecules

Set type: small molecule perturbation
Association: gene-small molecule associations by differential expression of gene following small molecule perturbation
Measurement: gene expression by L1000 assay

Increased expression (35):
- ACAT2 (acetyl-CoA acetyltransferase 2)
- ACKR3 (atypical chemokine receptor 3)
- ACSL3 (acyl-CoA synthetase long chain family member 3)
- ATP2A3 (ATPase sarcoplasmic/endoplasmic reticulum Ca2+ transporting 3)
- BIRC3 (baculoviral IAP repeat containing 3)
- CD24 (CD24 molecule)
- CDH1 (cadherin 1)
- COL4A5 (collagen type IV alpha 5 chain)
- CSTA (cystatin A)
- CYP51A1 (cytochrome P450 family 51 subfamily A member 1)
- DBI (diazepam binding inhibitor, acyl-CoA binding protein)
- DHCR24 (24-dehydrocholesterol reductase)
- DHCR7 (7-dehydrocholesterol reductase)
- EBP (EBP cholestenol delta-isomerase)
- EIF5A (eukaryotic translation initiation factor 5A)
- FABP4 (fatty acid binding protein 4)
- FASN (fatty acid synthase)
- FDFT1 (farnesyl-diphosphate farnesyltransferase 1)
- HMGCS1 (3-hydroxy-3-methylglutaryl-CoA synthase 1)
- IDH1 (isocitrate dehydrogenase (NADP(+)) 1)
- IDI1 (isopentenyl-diphosphate delta isomerase 1)
- INSIG1 (insulin induced gene 1)
- LDLR (low density lipoprotein receptor)
- MSMO1 (methylsterol monooxygenase 1)
- NIBAN1 (niban apoptosis regulator 1)
- NSDHL (NAD(P) dependent 3-beta-hydroxysteroid dehydrogenase NSDHL)
- PTHLH (parathyroid hormone like hormone)
- SCD (stearoyl-CoA desaturase)
- SEMA3C (semaphorin 3C)
- SQLE (squalene epoxidase)
- TBC1D9 (TBC1 domain family member 9)
- UCP2 (uncoupling protein 2)
- VAMP8 (vesicle associated membrane protein 8)
- VEGFA (vascular endothelial growth factor A)
- YPEL5 (yippee like 5)

Decreased expression (3):
RRS1 CD320 HOXC10
